Organism: Homo sapiens
Source: Enrichr library LINCS L1000 Chem Pert Consensus Sigs
Set type: genes differentially expressed after treatment with a drug or compound
Resource: https://maayanlab.cloud/sigcom-lincs/#/Download

Up-regulated or higher (249):
ABCC10, ABCC5, ABHD17A, ABLIM1, ACAT2, ACP5, ACSS3, ACTN1, AGR2, AHR, AKR1C2, AKR1C3, ALDOC, AMIGO2, ANXA3, ANXA6, ARHGEF3, ARL8B, ARMCX1, ATP2B1, ATP6V1G1, BASP1, BAX, BST2, CANT1,
CAPG, CCNG1, CD74, CDH11, CETN2, CFB, CHI3L1, CLGN, CLU, CST3, CSTA, CSTB, CTSK, CTSZ, CUTA, CXCL1, CXCL2, CXCL3, CXCL8, CYP1B1, CYP51A1, DACH1, DAPK1, DDIT3, DDIT4,
DEPTOR, DHCR24, DHCR7, DHRS2, DKK1, DMXL2, DNAJB6, DNM1L, DPM3, DPYSL2, DSP, DUSP3, EBP, ECM1, EFNB2, ELOVL6, EMX2, ENC1, ENO2, EPHX1, ERG28, ETNPPL, EXT1, F3, F5,
FADS1, FADS2, FASN, FBN2, FDFT1, FDPS, FGF13, FGFBP1, FLNA, FST, FUT8, FXYD3, G6PD, GABARAPL1, GABRE, GALNT1, GCA, GDF15, GLUL, GMPR, GNG11, GPNMB, GPX2, GPX4, GSDME,
GULP1, HLA-DMA, HMGCR, HMGCS1, HMOX1, HNMT, HSD17B7, HTRA1, IARS2, IDH1, IDI1, IDS, IFI27, IFITM1, IFITM2, IFITM3, IL1RN, IL2RG, IL32, INHBA, INSIG1, IRF6, IRF9, IRS2, JUND,
KCNJ2, KLF11, KLK11, KRT19, KRT23, LAMP2, LCN2, LDLR, LGALS1, LILRA2, LPIN1, LSS, LTF, LYN, LYPD1, LYST, MAMLD1, MEIS2, MGST3, MLF1, MLPH, MMD, MMP9, MSL1, MSMO1,
MSRB2, MUC5B, NEU1, NPC2, NPY, NQO1, NRP1, NSDHL, NUPR1, OLFM4, OPTN, PAPSS2, PCP4, PCTP, PDGFRL, PEG10, PEG3, PENK, PEX11A, PGD, PHF1, PHLDA1, PIP4K2A, PLAAT4, PLK2,
PLXNA1, PLXNC1, PNMA2, PPP1R3C, PROM1, PSMB8, QDPR, QPRT, RAB29, RAB31, RAB5B, RAP2A, RAP2B, RASSF4, RBM47, RHOB, RHOBTB1, RIN2, RIPOR2, ROBO1, RPRD2, RRAGD, S100A8, S100P, SAT1,
SC5D, SCD, SDCBP, SFN, SFRP4, SH3BP4, SIGLEC15, SIRPA, SLC25A1, SLC25A14, SLC2A6, SLC5A6, SORBS2, SPDEF, SPINT2, SPP1, SQLE, SQSTM1, SREBF2, SRRM2, ST6GALNAC2, STX3, TARP, TBC1D9, TBL1X,
TCAF1, TFF1, TLR4, TM7SF2, TMEM97, TMX4, TNFAIP2, TNFAIP3, TNFSF9, TNNT1, TNS3, TOX, TPP1, TRIM29, TRIM37, TSPAN1, TSPOAP1, TUBA1A, VAT1, WDR19, WFDC2, ZFAND5, ZNF185, ZNF91

Down-regulated or lower (243):
HOXB2 TAF1D RCN2 PNN PSPC1 GGH GABPB1 IRF4 MRPS28 BOP1 TMEM243 IGLL1 TBL1XR1 MT1M COL9A3 GTF2I NRN1 MZB1 EIF4G1 ATP10B ADO AQP3 ID1 CASP10 RANBP6
TMEM204 RRS1 USP16 KLF13 JCHAIN RAPGEF5 ORC1 ITGA3 CXADR ODC1 ENPEP CYC1 OGFOD3 SLIRP EIF4G2 ACAD8 ME2 HSPA4 ANKHD1 EIF5 CDSN CAST PPCDC RBP1 MRPL58
RPP40 MPDU1 UCHL3 MT1F COL3A1 RMDN1 TXNL4B GNG7 DAXX HAL SSBP2 ITGA6 KRT2 APIP TRAM1 PWP2 CRK SFTPC SERPINB3 DLD TM4SF1 CD1B GAB2 GOLT1B HNRNPM
PRMT5 AFG2B TRIT1 PRAME CA2 ECI2 TP53I3 IDH3A PCLAF COL15A1 RBM26 LEF1 RHOH CRIP2 CDK2AP1 ITIH5 CYTL1 TCF4 TMEM45A SSBP1 FRG1 ID3 THYN1 NUP85 S100B
LPL CD151 PNO1 TPD52 MTMR2 SLC39A14 BTG3 CDH19 ATP5MC3 POLR1E PUF60 RCL1 MCCC1 LSM5 PLBD1 DR1 LMO3 COQ8A DSC1 RGCC HPGD SCRG1 CADM1 CIAO3 ATP11B
PCDH9 SORL1 RAB25 AK2 HOXC10 STAP1 A2M IMP4 NKX2-1 MRPL19 TCL1A HSPA8 ASPH ABCG1 ILF2 CNPY3 EGF USP7 CD1E EIF1AY FGFR1 MCAM FDX1 PSMC3 RAG1
COL4A6 IL27RA MATR3 OLFM1 NES NVL METAP2 EDRF1 COPS5 LDHB CNBP AMDHD2 PCCB GPM6A TMEM87A ANGPT2 RNF138 KRT10 DCTN4 CCDC86 C4BPA EIF5B MAGEA6 INTS13 PDCD2
MRPS7 NOTCH3 RPRD1A MRPL20 NSA2 CCDC91 EGLN3 CETP PWP1 WDR74 CPM PTPRZ1 AGPAT5 TSPAN7 MRPL42 DNAJA3 LCE2B G0S2 FLG MALL FRZB C1QBP TSR1 MAGEA3 HAPLN1
NOLC1 AQP1 PSMA1 COL4A5 BRMS1 VWA1 DIRAS3 DPH2 POSTN TMSB15A EIF5A KIF2A YWHAB CHN1 TXNDC15 ERGIC2 DPYSL3 IER2 FABP5 PRR15L MSX1 NMU EGR2 SERBP1 NUSAP1
GPX7 NDUFB6 MIA PHKA1 ITM2A CXCL14 SLC26A2 CCT8 LUM TRH HBB ARNT2 PDE8A TYMS RAMP1 ZNF589 ELOC MCL1

Set: Thiothixene
